Organism: Homo sapiens
Source: Enrichr library RNAseq Automatic GEO Signatures Human
Set type: genes differentially expressed between conditions of a GEO RNA-seq study

Up-regulated or higher (250):
A2M, ABCA6, ABHD17C, ABHD2, ACKR4, ACSL4, AGL, AHI1, AHNAK, AIDA, AKAP11, AKAP9, AL135787.1, ANKRD29, ANLN, AP3B1, APLP2, ARHGAP18, ARHGAP29, ASAP2, ASH1L, ASPM, ATAD2, ATOSA, B3GNT5,
BAZ1A, BMP2K, BMPER, BUB1, C1orf115, CAPRIN1, CASP8AP2, CAV1, CCDC88A, CCN4, CCND1, CD109, CDCA3, CDCA7L, CDK14, CEMIP, CENPF, CEP170, CEP290, CHD6, CIT, CKAP5, CLK1, CPAP, CPPED1,
CRYBG1, CSE1L, DENND4C, DHFR, DNMBP, DOCK10, DOCK7, DPY19L4, DPYD, DST, DTL, DUSP4, ECT2, EFCAB14, EIF2A, EIF4G2, ELK3, EMP1, ENPP2, ERO1A, ETS2, ETV1, EVI2B, FAM167A, FAP,
FCHO2, FGF5, FNDC3A, FOSL1, FOXM1, FRMD4B, FRYL, GABBR2, GALNT15, GATC, GINS1, GIPC2, GK, GOLGB1, GPCPD1, GPM6B, GPSM2, GPX3, GTF2H2C, GTF2IP4, HAUS6, HECW2, HMGA2, HSP90AB1, HSPA8,
ICE1, IFNAR1, IKBIP, IL24, ITGA2, KCTD12, KIF20A, KIF20B, KIF5A, KMT2E, KNL1, KYNU, LAMA3, LDHA, LMNB1, LRPPRC, LRRC8D, LRRK2, LTBP1, MAP3K5, MARF1, MATR3, MCM3, MCM4, MCM7,
MELK, METTL9, MGST1, MIS18BP1, MKI67, MMP1, MMP13, MOXD1, MT-ATP6, MT1E, MT2A, MTATP6P1, MTRNR2L12, MTUS1, MYO1E, MYO5B, NAV2, NBPF19, NCAPD2, NCAPG2, NEDD4L, NEMP1, NET1, NFAT5, NLN,
NPC1, NRP1, NT5E, NUP153, NUP205, NUP214, OCLN, OPN3, OSBPL8, PALM2AKAP2, PARP4, PCDH18, PCDHGA11, PDCD6IP, PDGFRA, PEG10, PENK, PHLDA1, PITPNC1, PLA2R1, PLAT, PLD1, PLXDC2, POC1B, POLA2,
POPDC3, POU2F2, PPARG, PPFIBP1, PPP1CC, PPP2R3A, PUS7L, RAB27B, RAB3B, RAB43P1, RASA2, RBM27, RECK, RETREG1, RFX8, RGMB, RGS17, RGS2, RIF1, RP11-572P18.1, RP11-603J24.9, RRM1, RRM2, RSF1, SACS,
SBF2, SEC24B, SERPINE1, SERPINE2, SFRP1, SGIP1, SH3D19, SH3GLB1, SHROOM3, SKA3, SLC16A6, SLC20A1, SLC44A1, SLIT2, SLK, SMC2, ST3GAL5, STAMBPL1, STEAP1, STEAP2, STEAP4, STK17B, STMN1, TBK1, TCF12,
TFPI, TGFBR2, TLR2, TNC, TNFRSF1B, TOP2B, TPX2, TRIP13, TRPA1, TTLL5, TUBA1A, TUBA1B, TUBA1C, TUBB, TXN, UACA, UBB, UBN2, UHRF1, UTP25, VAMP3, WDHD1, WDR44, ZBED5, ZMYND8

Down-regulated or lower (250):
MANF, SEPTIN3, WFDC1, SLC6A8, GDF7, DAPK1, CDK2AP2, OLFML3, AOPEP, IRAG1, APLN, PROSER2, AJUBA, NR2F6, CNN2, TMEM161A, PWWP2B, FGFR2, ARL4D, PTX3, ITIH5, TLCD2, PKD1P1, LIMS2, SNTA1,
SHC2, LMOD1, FOXD1, HERPUD1, GPC1, SBF1, COL1A1, RP11-977G19.10, WTIP, NUAK1, ACOT2, PLXNA1, SLC2A3P1, IGFBP4, ZNF469, DRAM1, PTK7, PPDPF, AVPI1, L1CAM, TYMP, SDC3, ITGA11, CTIF, ITPR1,
IRF2BP2, FMOD, CDC42EP2, COL8A2, SERF2, TMEM64, MARCKS, AMOTL2, DDIT3, SLC6A9, COL3A1, MKNK2, TRIM67, RPS10-NUDT3, COL5A3, IER5L, BBC3, PAPPA, SERINC5, PRR5L, METRNL, CD14, AC234582.1, GP1BB, HEXA,
MSC, PDLIM7, NANOS1, KLC2, ZNF358, ALPL, ARL4C, GLIS2, KLF2, SSTR1, CIRBP, COL5A1, SEPHS2, MYL9, EXOSC6, CAVIN3, PNRC1, ADM2, CRELD2, CD248, TMEM176A, NME1-NME2, COPZ2, SLC3A2, PKD1,
KCTD15, ITGA3, TIMP3, IDH2, TP53I11, OPLAH, TSPAN7, ICAM1, KLF15, WNT5A, DNAJB11, TRIB3, ALDH3B1, MUC1, PDLIM2, SDF2L1, ZBTB7B, HYOU1, MCAM, MN1, FSTL3, PPIB, MYO15B, TMEM250, VDR,
FBLN2, ADRA1B, ARMC9, FBLIM1, CCDC71L, PODN, LRFN4, AGRN, BRI3, CDC42EP1, LARP6, EIF4EBP1, PPP1R14B, PTMS, MYO1C, VEGFB, CRELD1, MFAP4, MYDGF, SESN2, SCAND1, STC2, ADAMTS2, RNF41, CREB3L1,
EVA1B, FBXO10, MAP1LC3A, AEBP1, ADGRA2, RP11-1035H13.3, CCDC9, GADD45A, LRRN4CL, MPC2, PPP1R15A, NUDT14, LONP1, RSPO2, CSRP1, TMEM176B, MGAT5, B3GAT3, ADAMTS1, TWIST1, EFHD1, IDUA, JUND, VEGFA, RNF187,
JDP2, PLEKHF1, ACTA2, PLXNA2, DDIT4, SRA1, FLNA, SRF, THBS3, SLC1A7, LAMB2, CHAC1, C1QTNF5, NCKAP5L, PXDC1, CTSD, PHLDA3, PGLS, SLC1A5, BARX1, DMWD, RP11-15K19.2, MBD6, TAF15, EFEMP1,
SEMA3B, SELENOH, CDC42EP5, AKNA, PTGDS, CTHRC1, UNC5B, TAMALIN, RAB43, CEBPD, SCARF2, COL15A1, SERPINH1, COL11A1, TNFRSF10B, COL27A1, HSPA5, IRS2, CALR, SLC25A25, ZFP36, SLC25A29, EVI5L, STK40, COL1A2,
HSPG2, NFE2L1, SOX12, PCOLCE, SULF2, CDH6, CHSY3, FMNL1, KIF7, INHBE, RAMP1, ARHGAP23, MMP11, DIRAS1, SYNPO, ABR, HSPB2-C11orf52, KIF26B, AIFM2, PLAU, DACT1, SPARC, SEPTIN5, ADAMTS9, IRX3

Gene set: Chd7 Osteogenic Follicle Pth1R GSE154822 1
Study: GSE154822
